Cell-essential genes in HSC-39
Homo sapiens, BioGRID ORCS

Genes with a Scaled Bayesian Factor (BF) greater than 0 were identified as fitness genes (hits) for this cell line in this CRISPR screen. The modified BAGEL analysis computed gene-level BFs by the sgRNAs by averaging them instead of summing them. A 5% FDR threshold was used.

Cells: HSC-39 (Gastric Adenocarcinoma Cell Line)
Setup: Timecourse, 14 Days
Phenotype: cell proliferation
Library: Human CRISPR Library v.1.1 (CRISPRn, knockout, Cas9)
Format: Pool, negative selection
Genes scored: 17995
Analysis: BAGEL
Hit criterion: Score.1 (Bayes Factor) > 0.0
Study: Behan FM (2019), PMID 30971826

Hits (1692):
POLR2K, LCE1E, SUMO2, RPL5, EIF3F, SMC4, HNRNPL, SF3B6, CAPZB, DAP3, EIF3B, SEC61A1, RPL30, ELL, DNM2, TOP3A, RPL12, COPS2, RPS7, SKIC8, RBM14, RACGAP1, MAD2L1, ERH, ABCE1,
MED20, RPL23, PHF5A, RPS19, HDAC3, RPSA, SRP54, SEC13, SCD, WDR77, RBX1, PRELID1, ACTL6A, DYNLRB1, RPL17, THOC2, RPL27A, RPAP1, RPA3, COPS5, PCNA, PSMC3, SPOUT1, POLD1, HINFP,
PHB1, ECD, UBR1, PRPF38A, PLK1, ALYREF, YRDC, SRSF3, TRIAP1, SOD1, PAK1IP1, MED14, KIF11, GNB1L, RACK1, NUTF2, CTDP1, ANAPC10, PRELID3B, SEH1L, MED6, SPC24, YARS1, WDR33, VCP,
UBL5, UBA52, POLR1F, TOP2A, TBC1D3F, SNRPG, SNRPF, SNRPE, SNRPD3, SNRPD1, SNRPA1, SMU1, SF3B5, SF3B2, SF1, SARS1, RUVBL2, RPS4X, RPS3, RPS29, RPS28, RPS23, RPS21, RPS20, RPS15,
RPS14, RPL37A, RPL34, RPL32, RPL26, RPL21, RPL18A, RPL15, RPL11, RGPD6, RAN, QARS1, PSMA6, PRPF19, POLR2F, POLR2C, POLR2B, POLR2A, PHB2, OGT, NPIPA5, SNU13, NEDD8, MYC, MAT2A,
LSM3, LSM2, LRR1, KIF23, HMGCS1, H3C14, H2BC15, H2AC14, FGFR2, FAM86B1, ESPL1, EIF2B2, EIF1AX, EEF1A1, DTYMK, DTL, DHDDS, CPSF3, COPB1, CKAP5, CHAF1B, CDK1, CDC27, CCT6A, BIRC5,
BCL2L2-PABPN1, AURKB, ATP6V0C, ALG1L1P, ACTR2, GTPBP4, CSE1L, ENY2, CCND1, PMPCB, SF3B4, POLR3B, LONP1, DHX9, RBMX, PUF60, H2BC7, POLR2G, RPL13, GPN2, UPF2, RPL6, NCBP2, UBE2Z, NONO,
INTS9, XRCC6, DARS1, ARL2, EEF2, PMF1, RBBP4, GINS1, ORC6, RPS25, SRSF2, DKC1, ARCN1, GINS2, MCM7, RAB10, SF3B3, SACM1L, NARS1, MAK16, MED11, SBDS, POLR2D, RTF2, PGD,
ACTR10, DHPS, GMPS, UBE2M, SPC25, COPB2, ARIH1, RPL8, SLC4A7, ERCC3, GTF2E1, PSMB6, MFAP1, SUPV3L1, UBE2I, SNRPB2, PSMB4, ARPC4, RPS16, PRC1, TCP1, MRPS21, RPS12, UXT, LUC7L3,
SF3A3, CCT8, SNRPB, TRMT112, RPP21, PSMG4, SRSF7, PNPT1, CLP1, RPL31, RRM1, RPL3, RPS8, GINS4, PRMT1, XAB2, TXNL4B, NOP58, PSMA7, CTCF, ALG2, SLC25A3, PSMA1, GTF2A2, ALG1,
ANKLE2, COPS8, POU5F1B, INTS11, CDK9, DDX49, TRAPPC1, RHEB, PPP1R12A, TRNT1, HNRNPK, RPLP2, KATNB1, LSM5, RPS11, NAPA, GSPT1, CCNK, PPP4C, UBTF, PSMA3, PPAN, HEATR1, EFTUD2, NCBP1,
DYNC1I2, ABCB7, CDIN1, NUP85, COPG1, TTI1, CENPM, MAGOH, CAD, SUPT6H, NAA50, SRP19, TUBGCP4, PCBP1, IARS1, H2BC3, PRPF31, PPWD1, MARS1, FDPS, POP5, PCBP2, RANGAP1, ATP5F1A, SRSF1,
ATP6V0D1, POLR3A, HJURP, RPL7, EPRS1, PAFAH1B1, H3C15, CDC7, PSMD6, POLR3K, ARMC7, SNAPC3, U2AF1, UFD1, TSLIG1, USP39, DHX37, CDC16, NAT10, CCT3, NPLOC4, KIF4A, RCL1, DDOST, KCTD10,
MCM3AP, EIF3A, WDR43, GTF2E2, PSMB3, HAUS1, SMC1A, FARSB, NUP155, EIF4A3, COPS6, EIF3D, MCL1, SCAP, PCID2, LARS1, CRNKL1, EIF4E, EXTL3, SYMPK, ZPR1, PSMA2, GNE, HSPE1, CHEK1,
PKMYT1, BRF2, RRN3, EIF1, CHMP4B, CSTF3, UBA6, AARS1, SAE1, RAD51, POLR2H, GGPS1, SNRNP27, LSM7, POLR2M, RPL10A, QRSL1, IPO13, H3C13, U2AF2, ZBTB35, NUP93, SSU72, PTMA, CNOT3,
ATP6V1A, NOP56, TAF6, NOP16, POLR3F, EIF5A, TSR2, RARS1, TTC7A, INTS6, TUFM, TINF2, LTO1, SMC3, PRIM1, CARS1, RPL36, NSL1, SKP1, PPIL2, CDK2, AGR2, METTL16, MED4, FDFT1,
SPDL1, TRIM37, LSM4, THOC5, POLR3H, SNAP23, MDN1, DHX36, GPN1, TFAP4, USP17L5, RRP9, COG1, CHCHD4, LAS1L, CENATAC, KIF18A, TSG101, PPP1R8, NUP98, PTPN23, WDR82, GET3, POLR1E, SARS2,
EFL1, NAA15, RPS18, RPA1, RNF20, SDE2, GABPA, TANGO6, DDX39B, PRPF4, HNF1A, DUT, SS18L2, TTC27, PDPK1, BCAS2, PREB, PCYT1A, GTF2B, RPF2, TAF1B, CWC22, PRPF38B, RPL18, CENPK,
NMT1, USP5, RPS5, RPL19, HAUS4, COPZ1, WDR75, MRPL39, DMAP1, SRBD1, TOPBP1, NUDT21, SINHCAF, DBR1, AP2S1, SMARCB1, ELOB, SAP30BP, KARS1, PHAX, TUT1, TRAPPC3, CMTR1, POP1, STAG2,
SUPT5H, KRTAP5-10, KAT8, KRR1, GUK1, EXOSC6, POLR2E, GATC, TXNL4A, NIP7, NRBP1, ADSL, EIF3M, MRPS10, PIK3CA, POLA2, PSMA5, ACTR3, PSMB5, DDX56, EIF2B4, CHMP2A, NUP133, CENPA, THOC7,
EIF6, TARDBP, KANSL2, DDX6, VPS25, DDB1, HAUS6, NEDD1, SEM1, NVL, PPP1R7, CCT7, TMED10, SRFBP1, VARS1, EXOSC3, MRPS14, CHAF1A, DERL1, NSF, GARS1, MRPL57, ZRSR2, RPLP1, PSMC6,
RBM17, RPL35A, WDR3, DDX20, COPA, AHCYL1, PSMC2, CPSF2, SLU7, CDC45, CTNNB1, HYPK, WARS1, CDC5L, PSMB7, UTP4, URI1, NCAPH2, GEMIN6, PPP1R15B, RSL1D1, CENPW, MRPL41, PFDN2, EXT1,
CIAO3, CTNNBL1, SNRNP25, MVD, MCM2, ATP1A1, BUD23, PWP2, MRPL43, CDC123, DHFR, FARSA, KIN, TUBG1, EIF2B3, XRN2, CMPK1, TFRC, RPL14, POLR1C, CENPN, CNOT9, HIPK3, SF3A2, SF3A1,
RUVBL1, RNMT, PPP1CB, EIF3I, DYNC1H1, DDX10, ATP6V1E1, MCM5, THOC1, KPNB1, WNK1, IGBP1, PSMB2, ADSS2, RSL24D1, BRD4, SLC2A1, UTP25, MRPS25, NIFK, GOLGA6A, RIOK1, CENPE, RINT1, COG8,
PLRG1, TOP1, RPS9, SNAPC2, ELAC2, NPAT, TPR, TARS1, SNRNP200, DDX18, PMF1-BGLAP, UTP15, SNRPD2, PAM16, JUP, INCENP, NUBP1, CCAR1, XRCC5, RAD1, WDR18, TSR1, ALG14, MFN2, YWHAZ,
NRF1, BUB3, TELO2, METTL14, RABGGTB, PSMD4, RGPD1, DENR, ALG11, ATP6V1B2, GATB, PRMT5, SRRM1, GEMIN4, SPCS3, MYH9, MASTL, PLGLB2, MYBL2, TUBGCP2, MCM6, RFC5, UBE3D, GNL3, HUS1,
NAA20, PELO, RPS15A, GEMIN5, CRCP, MRPL34, GFPT1, GMPPB, DDX47, MIS12, ACTR8, DNM1L, EXOSC9, DDX54, TRAPPC8, GNL3L, NUP214, TOMM22, NAPG, SAP18, SDAD1, PSMD13, ANAPC4, EIF2S3, POLR2L,
NUP160, RPS13, PSMD14, NCAPG2, ATP6V1G1, VCY, POLE2, UBA1, FBXO5, AQR, TIMM44, NELFCD, RPL4, H2BC4, PPA1, CDK6, AAMP, MCM4, EXT2, INTS2, EAPP, TUBB, PPP1R11, RPL22, UMPS,
TFIP11, CMAS, RPE, RRP1, RAD17, MARS2, MRPS34, RFC2, MRPL22, KRTAP4-11, DR1, H2BC9, ILF2, TTC1, YJU2, PAICS, PDCD7, UBR4, MAX, TIMM13, WDR70, ATL2, RPS24, PNO1, NCAPD3,
CENPC, RRM2, LTV1, DNAJA3, VPS54, MED27, OPA1, SAMM50, UTP20, MPHOSPH10, DSN1, YY1, UQCRC2, DHX16, MRPL23, TBCD, UPF1, EXOSC2, PSMG3, CIT, MED28, SETD1A, ERCC2, ANLN, UNC50,
ATP6AP2, RPS6, TTI2, NCAPG, THOC3, OIP5, ZWINT, RPL13A, TXN, LRPPRC, IDI1, DDX5, SNAPC5, IGF1R, GEMIN7, RMI1, MT1E, DDI2, RNPS1, UBA2, HAUS5, CDC26, LYRM4, VDAC1, CCT2,
ORC4, POT1, DAD1, DCTN6, TIMM23, PRPF8, TNPO3, RFK, VIRMA, WDR1, UQCRFS1, RIOK2, CDT1, MBNL1, KCMF1, NUF2, NUP50, NOL10, RFC4, DHX15, MRPL47, RIC1, PGS1, SBNO1, DNAJC8,
ING3, UQCRQ, KNL1, MED31, H2AC16, CCNH, PTBP1, ZBTB17, POLR3C, BYSL, TAMM41, PTPN11, KIF14, BNIP1, TRPM7, MARCHF5, TUBGCP3, NSA2, DNAAF10, PWP1, CRLS1, TAF7, RCC1, ZNG1C, WDR5,
FKBP1A, PRAMEF6, MED30, MZT1, CSNK2B, CDC20, PMVK, H2BC13, NAA38, COG3, MTG2, ILF3, MRPL17, YARS2, SDHC, TIMELESS, PRPF3, NELFB, PSMD11, 729574, SPINT1, MAPK6, PSMD2, NUP62, SEC61G,
TAF1C, NUP88, NHP2, MRPS26, DDX41, CDK11A, NFRKB, RNPC3, CLNS1A, SNAPC1, SUPT16H, TMEM258, DDX59, NUDC, USPL1, SYS1, RFC3, WDR36, SYF2, RPLP0, GET4, YBX1, RPL35, RPP38, MRPL11,
HAUS7, CCNA2, ANAPC2, RAB6A, GEMIN8, NDC80, MRPS33, TAF10, RAD54L2, PPP1R2, MRPS18A, MEPCE, ATP2A2, ATXN10, INTS7, UQCR10, ATP6V1D, CDC73, KRTAP5-6, HK2, EMC7, ZNF407, ARHGAP5, COPS4, ACTR6,
SMARCA5, MYBBP1A, RAE1, SRRT, ISG20L2, TPX2, RPA2, POTEM, SKA1, WDR12, MTPAP, LIN52, GAK, TWNK, COX17, SFPQ, RABIF, NUS1, SPINT2, LSS, SMC6, SUCLA2, MTOR, GRPEL1, MRPL24,
BRF1, MATR3, ATP5F1D, ACIN1, SNRNP70, MTBP, TBL1XR1, YIPF5, ELOC, ANAPC1, MRPL21, VCX2, DBF4, SMG6, RNF113A, RPL7L1, YAE1, VPS53, HNRNPU, PES1, BOP1, TRRAP, NMD3, CFAP298, NOL12,
EIF2S1, TPI1, CAB39, RBBP5, PPP6R3, TIPRL, PRPF6, MTREX, EXOSC7, KRTAP5-11, MED7, RTCB, TFDP1, GGTLC2, RBMXL1, EXOSC4, CEBPZ, UBB, ARID2, GPI, POLRMT, ARPC2, POP4, STN1, FPGS,
TOMM40, AHCTF1, GPKOW, AFG3L2, POMP, MED26, GTF3C4, POTEG, COPE, VPS50, MRPL10, HAUS3, NEK1, TRAPPC5, RPP14, TIMM9, MRGBP, ATP5MG, ABT1, NOC2L, PKM, CDC37, USP10, DHFR2, GTF3C2,
DPH3, ATOH1, NRDE2, ATP5PD, GTF2H2C, GRWD1, RBM8A, PISD, LSG1, NOP2, GFM1, RPL36A, FARS2, UBE2H, TUBGCP6, TRAPPC11, MRPS22, VPS16, PDRG1, PIK3C3, PGM3, BRIX1, RAC1, DDX3X, KANSL3,
RPL23A, PLK4, MRPL38, URB1, SLC7A6OS, ATP5F1C, UBE2L3, TMX2, H2AC15, CINP, SNF8, RPAP3, RBBP6, MCM3, KRTAP9-6, ISY1, PSMA4, CHMP6, KDSR, SSRP1, PTPA, CUL3, CACTIN, TNPO1, PRPF18,
UGP2, MRPL37, TUBA1C, TP53RK, DHX8, SRP14, EIF3CL, INTS10, MRPL58, TIMM10, WDR73, TEX10, BUD31, PPAT, CCNL1, UTP6, EFR3A, NOL9, FCF1, RFT1, INTS8, RPL27, KRTAP9-4, AFG2B, CDK7,
PGAM4, PSMB1, HARS1, ATP6V1H, DOHH, BMS1, YTHDF2, SHQ1, POLD2, EIF4G1, RPF1, TRAPPC13, SNAPC4, SUGP1, DUXA, ZNF705D, RASA4, TRAPPC2, SCFD1, HAUS8, PDCD11, SRP9, INTS3, RRS1, BTAF1,
GTF2H1, COX6B1, FIP1L1, VPS35, CTC1, RNGTT, CMIP, MRPL9, ORC1, DROSHA, INTS4, SRPRB, SLC9B1, NOL8, NKAP, KPNA4, NOB1, YPEL5, FBXW7, ANKRD11, SDHB, TMEM167A, EIF2B5, TAF1, INTS5,
ELP3, TRA2B, ACTG1, PRDM10, MCTS1, DCTN5, EPC1, XPO5, INO80, INO80B, TMA16, COG4, NDUFB3, HTATSF1, SMC2, ATP6AP1, GBF1, CEP192, EXOC5, MED21, BANF1, TRMT5, POLE, ACACA, CCT5,
KEAP1, ARFRP1, UQCRC1, EIPR1, VPS26A, ATP5PB, ALG13, KMT2A, VHL, SOX2, MRPS17, PELP1, LSM10, EXOSC8, NCAPH, HSD17B10, ZNG1A, TOE1, CSNK1A1, MRPL54, YJU2B, MMS22L, KRT86, EIF4E2, GABPB1,
ECT2, PSMD3, NAE1, DPF2, GTF3A, GTF3C5, CHMP5, RABL2A, HNRNPM, RRP15, CCT4, WBP11, MRPL53, KIF13B, NUP107, GINS3, SFSWAP, POU5F1, PSMC4, PRKRIP1, BCL9L, RAB1A, SNW1, SMC5, GTF2F1,
DDX46, GOLT1B, NACA, MRPS12, RPAP2, DDX27, GNL2, LETM1, MKI67, RBBP8, MRPS18C, TYMS, FSAF1, DGCR8, APIP, LCE1A, ZNF335, MRPS35, FOXA2, GLMN, NOP9, RBM39, SPRTN, MRPS24, RBM18,
ZCCHC9, TLK2, EXOSC5, GGNBP2, MRPS27, H2AC17, USP9X, CPSF6, NOP14, NUP153, ESS2, HGS, NDUFV1, NBAS, LCE1F, VDAC2, BCCIP, LLGL2, MAP1LC3B, IMPDH2, ARHGAP26, CFAP20, MRTO4, NAA10, ANAPC11,
SMARCE1, TEFM, MAPKAPK5, GTF3C1, PTP4A1, SLC5A3, CLTC, EIF2S2, CHORDC1, MRPL44, YEATS4, HMGB3, PABPC1, FJX1, H3-4, MRPL20, RBMX2, MBTPS1, SLC39A7, OSGEP, ELP4, MRPL36, CLSPN, JPH1, NDUFS8,
FDX2, GEMIN2, SMG7, UBAP1, NOPCHAP1, POLR1H, AGAP6, CELSR2, ELP2, SPCS2, NDE1, RBM19, MED10, EIF5AL1, LCE2C, RPL37, MRPL4, PERP, POP7, MCMBP, TRIM49D1, URB2, FURIN, CSTF1, TUBGCP5,
RPP40, MRPL27, WAC, LCE2A, PHF12, FH, SGO1, SUDS3, RAD9A, RANBP1, TRMT6, TAPT1, EIF3C, MRPS5, NLE1, TAF1A, IARS2, RAD21, EXOC8, PPIA, RPL38, CFL1, DNLZ, ACVR2A, GTF2H2,
ORC5, UCHL5, NGLY1, EIF3E, SMAD4, TMEM183A, NDC1, THOC6, EIF5, PSMC1, KRTAP4-8, SKA2, HCFC1, CDAN1, IMP3, CDIPT, NFYC, ESF1, ANKRD18A, EXOC3, EIF3G, MRPS16, RPS2, SMNDC1, DHODH,
SSBP1, NDUFB9, BCS1L, MPI, COX20, FECH, CDC23, DDX52, DNTTIP2, PTTG1, POLR1D, PPCS, DNAJC17, NASP, LCE2D, SNRNP40, INTS14, AFG2A, RABGGTA, GLE1, YKT6, NPM1, ANAPC5, GATAD2A, CFAP410,
WEE1, BRAT1, NARS2, NUP43, AIFM1, DEXI, SRCAP, MRPS28, ATP6V0B, CAMLG, RPN2, FAM32A, SSB, RMP24, POLR3E, NUP54, PPP1CC, EPC2, METTL1, MRPL45, NOL7, NUMA1, LARS2, PPIAL4G, ATP1B3,
BCL2L1, UBE2Q1, VPS29, EAF1, EXOC7, FAM91A1, E4F1, DNMT1, ETNK1, MTERF4, AKIRIN2, WDR24, IQGAP1, H2AC6, TSC22D2, NOM1, USP15, SMG5, RAMAC, DIDO1, HSP90B1, OTOP1, INTS15, MIS18A, ZC3H8,
TAF2, NTRK3, PI4KB, CMC1, VPS18, IFITM3, ATP6V1F, ATP2B1, MED9, PCM1, TGS1, UTP11, EIF4A1, CENPL, SLBP, LSM14A, COXFA4, UAP1, RPP30, CMTR2, UBE2NL, SLC25A5, DDX24, TMEM242, MRPL48,
MRPL33, LIN9, CHKA, SENP6, METTL17, ZNF492, SUZ12, UTP18, DSCR4, PPRC1, HSPA5, PABPN1, DONSON, ALAS1, VTI1B, WARS2, RPTOR, ZNF236, LSM6, SNRNP35, COG6, MOCS3, ZFAND5, NOP10, NGDN,
NSMCE3, UBE2V1, MRPL50, PARS2, CPSF4, SLC35B1, DPAGT1, PLG, ASCC3, TKT, UBE2A, GOSR2, SMARCA4, MRPL40, RBM42, KRTAP4-2, SKP2, KRTAP5-1, THAP1, BANP, SPTLC1, CNOT7, GTF2H3, SRP72, ZNF207,
RPS27A, SIN3A, SRP68, DEFB129, USP7, MCRS1, PGP, GET1, KAT5, MRPL28, DNAAF5, RMI2, NAA35, AKTIP, FAF2, KRTAP5-8, PRAC1, STXBP3, TTF2, DHX38, TFAM, MT1B, ATP5PF, TTC4, DCTN3,
NRBF2, COA5, IRS2, RPS10, STX18, SPTAN1, TEN1, SCGB1C1, PNN, CAPN15, RNF145, CADM4, UBA3, IER3IP1, NGRN, CAPZA2, POM121C, SLC20A1, SERBP1, COG7, DRD5, ZRANB2, RHOQ, ZFR, CNOT1,
TOMM20, UFC1, NAA25, SDHD, ARID4A, PPP2R1A, WDHD1, EEF1B2, U2SURP, TMEM41B, PSMD12, TBCC, NFE2L1, DLST, NUP205, PDSS1, PRPF40A, NAMPT, RPRD1B, TSEN2, YWHAE, GPN3, MRPS2, CNTNAP3B, OGDH,
RPN1, PIGH, COASY, UBE2C, MRPL15, BET1, SQLE, MED17, COX10, AASDHPPT, GATAD1, RBM25, PFDN6, FLRT3, COX5B, ARHGEF5, SNRPA, AP2M1, CSH2, UBA5, PLA2G4B, FLVCR1, CBLL1, SLC35A2, MAFG,
UBE2G2, ELP1, CDCA8, RMP64, CHERP, CCDC59, GGTLC1, MVK, PRAMEF5, SARNP, TONSL, ZBTB11, IPO9, VPS51, MRPL32, HLA-DRB1, EMSY, CDC6, RGPD2, H2BC8, ABI1, PRORP, POLD3, COQ2, RTRAF,
ANKRD52, RAB18, MRPL3, RNASEK, GRB2, ATP5MGL, H2AJ, H2AC20, UBE2D3, FKBPL, TUBG2, CHCHD1, DGKD, XPOT, H2AC18, RRP36, MCM10, CTAG1B, ELF1, PMPCA, KLF3, BAMBI, IL18, SRSF11, COX7C,
FNBP4, CFAP97, GLUL, PPP3CB, RRP7A, MED8, TXNRD1, RBM10, NRDC, OLA1, PIH1D1, NFE2L3, FNTA, MAGEA2, MYSM1, AK6, VMP1, UTP14A, BCLAF1, RPS19BP1, EIF4ENIF1, BTF3, PPP6C, TAF8, METAP2,
EIF1AY, MRPL16, PRPF39, TBL3, WASF2, TRMT10A, EGR2, NIPBL, ZNF98, MTRF1, ZMAT5, RLIM, PPP4R2, PSMD1, MIX23, DCTN2, DDX23
